Organism: Homo sapiens
Source: Harmonizome dataset CMAP Signatures of Differentially Expressed Genes for Small Molecules
Set type: small molecule perturbation
Association: gene-small molecule associations by differential expression of gene following small molecule perturbation
Measurement: gene expression by microarray

Increased expression (98):
MAPRE3, PAK1, INS, SOX5, ABAT, SAGE1, TNK2, NPR1, SEC14L4, PRRX2, IAPP, LILRB3, HSD3B2, SVIL, HRG, PAK5, CNTNAP2, TRD, SYCP1, LMOD1, ZNF484, CYP4F11, IL1RN, MUC3B, DRC11,
SYT13, LARP4B, ALPI, SLC22A2, FOXD3, FAM149A, KRTAP9-9, PTPN21, AGXT, ABO, TRGV5, AP4E1, FOXN3, ZNF814, AFF2, RGS14, SFRP5, TF, IGL, ASCL1, TMT1A, C1QL1, RASSF4, NRXN3, GRIA3,
VPS53, NPPB, ITGA4, PTTG2, SPAG6, KHDRBS2, GULP1, ZMAT4, PHAF1, ABCA12, FUT3, RASA3, FSCN2, GPR135, ADRA1A, PLA2G5, GRIK5, COL9A3, PLN, TP53I11, HGD, OLFM4, RAG2, OPRD1, DSC1,
RBM12B, PRB1, CSN2, TJP3, PACRG, PKNOX1, PTPN11, ADAM22, NEK9, SLC34A1, CSPG4, NF1, TRIM31, ARSD, RHO, NTRK3, H2BC13, SIGLEC8, ACRV1, DLC1, LAIR1, TMEM59L, TLE2

Decreased expression (100):
ZNF286A, PUS7L, TRAPPC13, CIDEB, CCT6B, ZNF273, NPIPB3, CATSPERZ, ARID3A, C1QTNF1, DNM3, SPEG, ZNF778, EDN1, PALMD, CCDC85C, TMEM242, GALNT14, TSPAN8, LTBP2, ZNF76, ACADSB, LOC100286895, FAM186A, SMPD2,
ENTPD7, MBTD1, SLC1A3, FBXL7, ZNF34, PLEKHO2, DIPK1A, ARL14, GPATCH2L, PTK7, LMO7, SHROOM2, TXLNG, MYO15A, ARHGAP10, GID4, CNIH3, NOD1, CSRNP3, CYP7B1, JCAD, KCNS3, UGT8, CEP112, PPP4R3B,
XPA, BNC1, PLA2G15, FAM184A, ZNF492, ARL15, PLA2G7, COCH, CUZD1, SLC16A10, DYNC1I1, YY2, ZNF33B, ZNF10, ABHD18, TAGLN3, ACTG2, RIGI, TMEM132A, PPP1R3C, PTGS2, H1-3, ATF7IP2, SARS2, ARHGAP45,
ZNF767P, TM6SF1, KCNMB4, PTPN14, BGLAP, PLEKHO1, LINC00597, BACH2, PLA2G4A, METTL25B, PER3, FOXO1, PRPH, HERC6, DENND4A, PLXNB3, NDP, EMSY, LOC730101, OSR2, PGPEP1, PRKAA2, PRELID3A, RPL23AP32, AOC2

Gene set: picrotoxinin-4260
